Compound: menadione
Species: Homo sapiens
Database: DSigDB
Evidence: expression signature from Connectivity Map microarrays

Down in HL60 cells (84):
AGA, AGL, AKAP1, ALDH5A1, ANK2, ASB13, BCL11A, BCL2, BDH1, CBFA2T3, CCR2, CDC7, CEP83, CLTCL1, COQ2, DTL, EPS15, ERLIN1, FANCF, FBXO11, FLT3, FYN, GINS2, GPD1L, HELLS,
HGF, HILPDA, HK2, ICMT, IDH2, IMPACT, IPO7, KCNN2, KIAA0930, KIF15, KIF21B, LGR4, LSM5, MAK16, MAN1C1, MAP4, MCM3, MCM4, MIA3, MIPEP, MNT, MPHOSPH9, MSH5, MSH5-SAPCD1, MYC,
NASP, NHLRC2, NSD2, NUP210, PASK, PATZ1, PCK2, PCYOX1L, PGRMC2, PLCXD1, PMS1, PPAT, PPP2R1B, PRDM13, PUDP, RAD54B, RNF41, RPS6KA2, SAPCD1, SEPHS1, SLC25A15, SLF2, STC2, SYNCRIP, TBC1D30,
TM7SF3, TMEM120B, TMEM231, TMX4, TRIM14, TTC13, U2SURP, UNG, ZNF529

Up in HL60 cells (334):
MLF1, AHSA1, GNA13, ABHD3, HSP90AB1, VAMP1, HBEGF, CHMP1B, TOB2, LRP12, SPAG9, CD70, CYP1B1, MCL1, TAF7, BAG3, HSPA8, FOSL1, ME1, ADM, PDGFA, CXCL3, ZC3H12A, H2AC19, STON1,
TFEC, OSER1, KLF4, CLEC2B, GOSR2, LOC100996724, GABPB1, ACVR1, PHACTR1, MIR22HG, CTSL, HMOX1, SMOX, NFKBIE, CXCL2, ZFY, NCALD, MBOAT7, DNAJB6, VCPIP1, CHORDC1, VWA5A, RHOH, TNFAIP6, BCL6,
TRA2B, GK, SLC3A2, EGR2, TNFAIP3, ANXA1, SOD2, H2AC11, HSPA1B, HEY1, TRIM16, H3C3, PDE4DIP, H3C1, CHST2, MARCKS, ZC3HAV1, JUN, RAB5A, NR4A2, H2BC5, HSPB1, SH2D2A, SNORD14C, STIP1,
DNAJB1, RGCC, EFNB2, CD44, DUSP2, SERTAD3, DNAJA1, EPAS1, KLHL24, MAFF, FOS, ATP6V1A, GSTM3, NXF1, SIK3, NCOA3, H2AC7, PTX3, C21orf91, NUDT4, CXCL8, HSPA6, SNIP1, VMP1, ICAM1,
NR4A1, IL1B, HSPA4L, IER5, H3C10, ANKRD12, IFRD1, H2AC18, FTH1, GPR183, BAMBI, ZNF281, GLUL, GABARAPL1, SOX4, ID2B, H3C6, SERPINB2, BCL3, SGK1, H2AC4, MAPRE1, CLDND1, USPL1, SRSF7,
CD164, MRPL18, AMPD3, NOTCH2, TUBB2A, H2AC15, CSRP2, COL4A2, ATP6V1C1, LOC100996761, TRIB1, DNAJA4, PGD, TENT5C, MBNL2, SQSTM1, LRRC23, ATP2C1, H2BC21, H2BC6, TNFSF14, CD86, ARK2N, CLU, CDKN1A,
AVPI1, ATP1B1, PIK3R2, ARL4C, GNAS, RGS16, BRF2, FILIP1L, H3C11, CD83, PTGS2, DIXDC1, CTSV, TXNRD1, SOCS6, MAP3K8, HSPD1, ELOVL5, MIR22, SNAP23, TNFRSF21, ZNF10, NFKB2, TSC22D1, NR4A3,
MTSS1, CYLD, FKBP4, ZFX, MMP2, GCLM, H2AC13, POPDC3, WASHC2A, RELB, H2BC8, RPL13P5, BCL2L11, ARL4A, SPATS2L, ARL4D, PHLDA1, H2AC17, DUSP1, H3C7, TUFT1, TLE4, CHST11, ERO1B, LPAR6,
SNAI1, NEAT1, RGS2, H3C4, WASHC2C, CREM, SAR1A, ZFAND5, NAB1, HSPE1, RIT1, ING1, F3, KLF5, ETS2, KYNU, UBBP1, HOXA5, IL1R1, H2BC7, H2AC16, ENGASE, BTG2, SKIL, CFLAR,
SLC31A2, H2BC4, PNOC, PCDH9, HSPA4, ATP2B1, TPST1, ANXA2, IL24, UBE2H, SCYL2, PSEN1, PTPN12, MIR21, H2AC12, CCNG2, UPP1, ID2, RYBP, NT5E, SLC7A11, GLA, SLC16A3, HSP90AA1, EMP1,
FZD7, MTUS1, SERPINE1, LGALS3, EIF5, NUDT4B, DUSP4, MAFB, HSPA2, ZNF473, PIR, DSE, DNAJB4, LPAR1, CCL20, NQO1, CCL4, FTH1P5, SH3BP5, HMGCS1, FBXL14, HEXIM1, TNFRSF10B, REL, ENPP2,
SCD, SERPINH1, GMFB, FOSB, CACYBP, RHOB, CCDC88A, GABARAPL3, SNORD14D, H3C2, PPP1R15A, EGR1, THBS1, RSRC2, MIR612, PTGS1, SATB1, H2BC9, GEM, AP1G1, TNFAIP2, PHLDA2, TIPARP, CCN3, H2BC10,
EGR4, GNS, IFI30, DDX3X, PPIF, RAB8B, HES1, SAT1, GADD45B, H3C12, ARIH1, SLC2A6, H2AC8, HSPA1A, FLOT1, ILRUN, CHP1, HSPH1, STK17B, LOC100129518, LPXN, PRKAG2, ABCA1, UBBP4, NFKBIA,
IER3, LINC00115, PTP4A1, ANXA2P2, MAP1LC3B, OGA, TMEM135, H3C8, EGR3

Down in PC3 cells (175):
FAM131A, CASP8AP2, ZNF318, DCAF8, MRS2, ZC3H4, ARIH1, CPD, RBM8A, RANBP6, DIDO1, NBEA, ZNF264, SNX27, MPHOSPH9, AKAP11, EIF3A, MIR1257, TRIM52, RERE, LPIN2, ABI1, WDR5B, REV3L, KIFC1,
NHLRC2, FKTN, U2SURP, KIF1B, WDR44, SEC23IP, STAM, HERC2, CDC14B, VPS13C, SH3GLB1, SPEN, TNKS, MIA3, RALGAPA1, PHLPP2, SPRED2, DLG5, WWTR1, GRSF1, SWAP70, IFIT5, HNRNPA1, SATB2, MAP3K7,
SFPQ, OPA1, TRIB2, TTC28, EDEM3, PKP4, TCF7L2, SLC25A12, HELLS, PRKCA, DICER1, SORL1, PDCD6, RAB22A, PER2, MBNL1, MTCL2, BPTF, SRSF10, PICALM, FAM13B, EP300, PLEKHA5, CDK19, KRIT1,
SPRY1, IPO7, MIEF1, SMAD4, TARDBP, UTP14C, RRP15, COX20, RANBP2, ZNF623, ARID1A, TOGARAM1, CEP43, GCC2, HMGA2, ATXN7L3B, STX2, CEP135, RO60, NUBPL, ANKRD49, ASB1, PSD3, DNA2, CSNK1A1,
HGSNAT, SAXO6, LPP, BAZ1B, ZNF329, LIMD1, KLHDC10, AGFG1, LRBA, FOXN3, ALMS1, GMCL1, LRCH3, HDAC4, WDFY3, AVL9, HS2ST1, MEX3D, DOCK4, TIAM1, TMEM168, NOTCH2, MSANTD2, ATRX, HIPK2,
PRP4K, CREBZF, PSME4, CSTF2T, MEIS2, TULP4, BAZ2B, S100PBP, CUL3, NPAT, TRIM33, SLC23A2, PEG10, SLC35D1, OSBPL3, NAV2, RAB11FIP2, PANK3, SSX2IP, ZNF652, MAT2A, ZKSCAN1, PTER, UBXN7, PHACTR2,
MACF1, NFIB, ANGEL2, CTC-338M12.4, SF1, ATXN1, PIAS1, TAF4, NAP1L3, EP400, NFATC2IP, EPB41L3, FUBP1, TBC1D2B, PIKFYVE, PAFAH1B1, MINDY2, MRTFB, NACC2, SCAMP1, SLF2, RALGAPB, SLK, ARB2A, CEP350

Up in PC3 cells (113):
GFPT2 CEBPD RGS4 SNAI1 DUSP2 CDKN1C HSPB8 CDKN1A ISL1 TIPARP HMGCS1 CLK1 PPP1R15A HBEGF HSPA1L C21orf91 HMOX1 TENT5A GADD45G GEM ID2 HSPA6 RAI2 ATF3 ZNF473
BAG3 DNAJB4 ELF3 MAFF NXF1 CLU TRIM16 EPHA4 AVPI1 ARC FKBP4 NFIL3 HSPA1A CCN2 IER5 CBX4 SAT1 ARL4D OSR2 GDF15 BTG2 TNFSF9 PLK3 PTGER4 PRRG4
CRISPLD2 DUSP10 ARG2 NEU1 PELI1 RGCC CCNE1 SLC3A2 FOS HSPH1 CRYAB TUFT1 NKX3-1 HSPA2 SERPINH1 CXCR4 BCL2L11 DDIT4 DEPP1 TENT5C NR4A1 ZFP36 MYLIP RGS16 FOSB
MSX1 SLC30A1 HBA1 SPSB1 BAMBI IRS2 HSPA4L NR4A2 TRIM26 HSPB1 KRT6A CCN1 RND1 ADM HSPA1B CITED2 GADD45B STK17B JUN PMAIP1 DNAJB1 DUSP1 CYP1B1 HBA2 ID2B
KLF4 SGK1 EFNB2 KLHL24 OVOL1 EGR2 RHOB EGR1 CXCL8 GPRC5A MMP1 IL7R SIK1
